Sodium Arsenite-10 mg/kg in Saline-Rat-Bone marrow-1d
Rattus norvegicus, Enrichr library DrugMatrix

Set type: genes differentially expressed in rat or human cells and tissues after a compound
Resource: https://ntp.niehs.nih.gov/drugmatrix/

Up-regulated or higher (354):
Ankmy2, Taldo1, Rbm39, Racgap1, Tubb4b, Fth1, Msl1, Vdac3, Lypla2, Cxxc5, Gypc, Rhoa, Sparc, Trip13, Hmga2, Snx3, Pabir1, Txn1, Nap1l1, Rbm3, Pld2, Kmt2c, Lsm5, Vim, Larp4b,
Ncapd2, Stradb, Macroh2a1, Nme2, Ciao2b, Rnf130, Rhoc, Nploc4, Farsb, Prkd2, Nomo1, Hp, Mrpl53, Tardbp, Rps19, Capn15, Rmnd5a, H1f0, Dohh, Cd1d1, Rai14, Anapc11, Srd5a3, Fgl2, Acsl4,
R3hdm1, Ammecr1l, Rpl29, Pacsin2, Rbis, Pla2g5, Arhgdib, Tspan3, Pacc1, Btbd1, Baz1b, Nlgn2, Hectd1, Mmp2, Hspa2, Syvn1, Maf, Ppp1cb, Hmgb2, Snx5, Pnrc2, Tarbp2, Col1a1, Ybx3, Rhot1,
Myef2, LOC120102456, Casp2, Runx1, Rab21, Ubr5, Efr3a, Zfx, Pitrm1, Arpc1a, Tnfsf13, Jchain, Ncoa1, Asxl1, Als2cl, Dusp7, Bzw1, Atp5mc3, Kcna2, Faap24, Med1, Prps1, Zc3h15-ps3, Sdcbp, Rheb,
Cpeb4, Emc10, Sdf4, Rab6a, Katnbl1, Cul3, Cdca4, Nedd8, Ptpn11, Ctsf, Spc24, Tmem14c, Rpl12, Fmnl3, Bnip3l, Sf3b2, Hip1r, Ghdc, Nup93, Tmed10, Sars1, Park7, Atp6v0b, Nup88, Afg3l2,
Copa, Cltc, Rab5if, Smad5, Cndp1, Hnrnpk, Dram2, Glod5, Rpl23, Bola3, Tnf, Ctla2a, Anp32e, Mknk1, Gripap1, Vdac2, Fech, Sft2d1, Tmem183a, Alpk3, Ptpa, Zfp414, Prkar2a, Lrba, Rps6,
Usp2, Cks2, Cr1l, Cdc42, Ddx27, Popdc2, Chchd3, Rbbp6, Diaph1, Rfx7, Pklr, Ogfrl1, Xpo1, Pola2, Phb2, RGD1564906, LOC685548, Gpcpd1, Zfp36l2, Emc2, Tyrobp, LOC286991, Lcp1, Prc1, Ndufb5,
Tuba1b, Smco4, Sdhb, Cggbp1, Gars1, Pkd2, Mgst1, Ubl3, Slc7a9, Pecr, Tbca, Eef1b2, Zfand6, S100a9, Fbl, Mgat3, Ccnt2, Plbd1, Clcn1, Akr1a1, Sppl2a, Mpc1, Uba2, Fam76a, Sub1,
Tm9sf2, Fcna, Bpgm, Ube2j2, Fundc1, Rere, Hadh, Minpp1, Bri3, Abcb10, Pcyt1a, Ubr7, Banf1, Gphra, Topbp1, Adam8, Ube2l3, Maf1, Urod, Pcbp1, Plpp5, Dusp11, Fcf1, Ssr1, Adora3,
Tmem134, Tnc, Mcm5, Atp5f1a, Sypl1, HIAT1, Tram1, Ccna2, Btf3, Il16, Cd2bp2, Anxa1, Arhgef3, Stard7, Gsta2, Gpx3, Tceanc2, Mrps5, Ca3, Myo9b, Dnd1, Pphln1, Snrpel1, Plac8, Hmgn3,
Dapk1, Rcor1, Anapc5, Selenof, Impact, Micos10, Ankrd13c, Resf1, Dynll1, Lsm14a, Tubb5, Rpl6, Fcnb, Cops4, Ppp1cc, Sf3b3, Bcap31, Bkgd, Uhrf2, Dhrs11, Pan3, Sod1, Usp1, Cycs, Papola,
Ppp4r3a, Gbe1, Gtf2h5, Tomm22, Mier1, Kars1, Ibsp, Rpl39, Ran, Larp7, Septin1, Dcn, Emb, Hspa8, Papss1, Dazap1, Rps5, Pdia3, Kgd4, Tcp1, Hrg, Arf4, Pfdn1, Rnps1, Tfrc,
Cog3, Serpini2, Tk1, Snx2, Akt2, Prr14, Rps20, Zfp644, Pygo2, Nme1, Bud31, RGD1561181, Inhbe, Ep300, Aasdhppt, Cdkn2c, C1qbp, Paxip1, Hnrnpf, Mag, Zfp330, Sike1, Acyp1, Usp5, Arl8b,
Esd, Pip4k2c, Atp6v1a, Dusp2, Tceal8, Rpl35a, Urah, Pnpla2, Scn4a, Copb2, Ankrd10, Parl, Cd47, Hspe1, Rps8, Glul, Ceacam1, Srrm2, Arhgef18, Myadm, Ifrd2, Gspt1, Cdk1, Atp5po, Tmem147,
Smap2, Rbbp7, Nptxr, Prph

Down-regulated or lower (246):
Atg101, Ccdc12, Bap1, Eif3a, Hipk1, Lyl1, Itm2c, Ncbp1, Rpl32, Cd63, Mki67, Kmt2b, Tmed9, Rab4b, Dennd4b, Tmbim6, Mkrn1, Map3k12, Bach1, Cdipt, Usp7, Cmtm7, Cic, Rfc3, Manf,
Mif, Atp5f1d, Prr13, Chd3, Cdh1, RT1-Da, Tspan8, Kat2b, Eif5, Limd2, Cd53, Selenow, Rps10, Lrwd1, Rnaset2, Psma4, Rpsa, Fancd2, Hopx, Psmc4, Rassf5, Lig1, Khk, Pik3cd, LOC366772,
Cib1, Dus1l, Atp5mc2, Ndufs7, Plcl2, Puf60, Trak2, Eif2s1, Psmb3, Nop53, Snrpb, Trim28, Atp5f1c, Hemgn, Ube2b, Lyz2, Vps4a, Cln6, Mrfap1, Ip6k1, Ttyh3, Rps3a, Eef1g, Rpl10a, Scoc,
Prg2, Ncln, Flna, Psmb4, Gtpbp2, Creg1, Sae1, Calm3, Ldha, Capg, Rpia, Cxcl12, Psmd13, Dnajc9, Lcn2, Rab11a, Rps17, Dhrs1, H2ax, Ostf1, Nudt16l1, Btg2, Lsm8, Ddx39a, Zfp36l1,
Prdx2, Lig4, Cd74, Txnip, Rnf10, Kcnn4, Tmem223, Mgat1, Dek, Rab27a, Cnp, Isca1, Kifc1, Gch1, Bst1, Psmd2, Ptpn18, Furin, Igfbp5, Psmd4, Higd2a, Stk38, Tacr1, Ubqln4, Cox17,
Rasa3, Bloc1s2, Cotl1, Pttg1ip, Kdelr1, Srsf5, Fbxw11, Prkd3, Rps11, Tmem222, Cuta, Rps15, Pts, Slc25a3, Lamtor2, Mrpl32, Cox5a, Vsir, Myh9, Rsad2, Atp5mc1, Ezh1, Rfc2, Zdhhc16, Sumo3,
Git2, Mxd3, Wipf1, Mmp14, Kmt5a, Erp29, Alas2, Tln1, Etf1, Mrpl45, Jtb, Supt16h, C17h6orf62-ps1, Ggh, Eps8, Atp6v1c1, Haus4, Nisch, Alox5ap, Cfl1, Msl2, Gdi2, Dpp7, Pmpca, Abtb1,
Ap2m1, Arl5c, Ppp1r18, Smox, Snw1, Actl6a, Grk2, Slpi, Copz1, S100a4, Arhgap45, Tpt1, Gda, Prdx1, Pnrc1, Polr2g, Serbp1, Anp32a, Stmp1, Fermt3, Trir, Nkg7, Mylk2, Ndufa3, Tagln2,
Ldhal1, Tmem50a, Fen1, Ndufb8, Msrb1, Eef2, Acta2, Cops9, Eif2ak1, Usp3, Csrp1, Wdr45, Xpo7, Pip4k2a, Ewsr1, Myo1g, Sptbn1, Guk1, Wbp2, Tmcc2, Dars1, Tpm4, Rpl10, Anapc15, Ppp1ca,
Cd37, Arl4a, Rnpep, Mybl2, Pglyrp1, Cnppd1, Arf5, Hmgn1, Ypel3, Psma2, Ncaph2, Dnase1l3, Kel, Ucp2, Hdac1, Eif3g, Nsun2, Gabarap, Gpsm3, Mbd3, Use1
